# IKZF1 MUT MOUSE GSE2501 CREEDSID GENE 1730 UP

Organism: Mus musculus (genes given as human orthologs)
Source: ChEA3 benchmark signatures
Content: genes that go up after a single transcription factor is knocked out, knocked down or overexpressed (GEO study)

Genes (313):
COG6, HCN2, EIF4A2, DYNLL1, PPP1R18, SMC4, RTN4, ACAA2, HSD17B11, H2AC6, RPL7, PSMA3, HNRNPDL, ARPC3, TRAM1, UQCRC2, LAPTM5, ISOC1, RPS24, UBB, TAB2, GOT2, DCAF12, GNG5, RGS10,
ATP5F1A, FLII, SRSF3, PCDHA12, TRAF4, ZFP36L1, KDELR1, HSP90AA1, RPS3, GLTP, RPS4X, PTPN18, HGS, MSN, TMSB10, IMMT, GTPBP2, LTB, LAPTM4A, GPR50, ICA1, SNX6, CD3E, RPLP0, GNL1,
CALM2, TBXA2R, SH3GL1, COPB2, MIDN, FKBP8, FRYL, RBBP7, LIMK1, DNAAF10, MAT2A, TNPO2, CKAP2, RSPH1, CTNND1, H2AC16, LRWD1, ADD1, JMJD6, SLC30A3, RAC2, TLN1, B2M, GNAI2, TSPO,
SPCS2, PIGQ, RXRB, PCBP1, CD96, SPATA13, S100A8, SRSF11, CHD4, PSMC6, MYCBP2, TCF12, RPIA, YPEL3, ANXA11, TSPAN32, HDLBP, PVALB, STAT5A, ILF3, ERO1B, HK1, SVIL, PABPN1, CAMP,
HNRNPH1, MBTPS1, S100A14, NOMO1, MYH9, KMT2E, USF2, RALBP1, ACTR3, ENG, KDM3B, DDX5, SRSF6, HDAC2, VAPA, PLA2G1B, STARD7, ZBTB45, HSPA8, MAN2C1, RPS6, ATP5PF, UNC119B, ATP6V1G1, TNRC6A,
CCNB2, TRIM25, PTMA, HDGF, RMND5A, MOGS, CXXC1, THY1, SNRPE, DPF2, CCNG2, RNF10, ABCG1, TANGO2, TPT1, RPL37A, CYC1, RPS15A, XPO6, RPL22L1, ITPK1, AP1S1, PTMS, STK40, KMT2A,
NUDT3, HAP1, SPRR2E, CTSD, PRPF8, ACTG1, ARF1, TCOF1, SP3, SKP1, ITGB1, TXNIP, PLXND1, GPN3, CDAN1, CTNNB1, HSPD1, ARID1A, CD47, MRPL52, SHISA5, FOXO4, JAK1, WDR82, RTN3,
PCID2, CCT5, DNTT, PLK3, HTT, SEC11A, SH3BP1, PLEKHB2, MCL1, EMG1, U2AF2, MFGE8, CD5, EFNA3, H3-3A, ITM2A, HIF1A, INPP4A, MYB, TMEM123, RNF38, EMP1, UBAP2, UBE2R2, ARPC2,
NUDCD3, RAB11B, RPL5, BRK1, RAE1, ACTR2, OGA, SLC1A5, RPS17, APOE, PCNA, TRIM43B, SF3B2, RAB18, STOM, SATB1, ATL2, TRIM11, KRTAP5-1, CTDSP2, ANKFY1, CREB3L1, ADCY7, LTA4H, ARFGAP2,
SURF4, RAD21, ARF5, BUD31, RPL10, FRMD8, STMN1, MXD4, MORF4L1, TRIM28, RPL21, GLUL, UBC, STX2, SPRR1B, IL27RA, TNIP1, NACA, UBE2L3, ADGRL1, TMEM176B, NUMA1, TMOD3, YTHDC1, H2AZ1,
MBNL1, GIMAP4, WBP11, NAV2, DDX17, RSRP1, OGT, SUN2, SSBP2, FAM120A, MEF2D, MED22, SH2D1A, COX7C, EEIG1, ID2, ARID2, ITM2B, PHLDA1, EPC1, AP3S1, SMOC1, HTRA2, DEK, COL1A2,
POLR2A, TMSB4X, HNRNPA2B1, MAF1, ATP5F1C, SCT, WLS, BACH1, RPS19, RGS14, FSCN1, CD24, TIAL1, SIDT2, LCK, DNAJC7, IFT88, TAGLN2, PPP2R5A, SNU13, CD164, H1-0, ZFAND5, MED1, MACF1,
SSX2IP, SLC6A9, CYTIP, TUBG1, AP2M1, PDCD4, CD53, SCN1B, ERH, NISCH, KIF22, RPS26, ACTN1
